Vancomycin
Homo sapiens, Enrichr library LINCS L1000 Chem Pert Consensus Sigs

Set type: genes differentially expressed after treatment with a drug or compound
Resource: https://maayanlab.cloud/sigcom-lincs/#/Download

Up-regulated or higher (248):
CX3CL1, TAL1, RHOBTB3, CAV2, YME1L1, NRCAM, DEFB1, LY6E, G0S2, S100A12, ATF3, MAMLD1, PNMA1, ENAH, IFI16, RHBDF2, REG3A, S100A9, MXI1, PTTG1IP, GPX3, SPON1, AGT, TPTE, COL15A1,
SPRR2B, APOA1, LAMA5, GLUD1, RRP8, AKR7A2, INHBB, PELI1, NR4A2, LRRN3, DENND1B, MAGEA1, L1CAM, RNF187, GOLGA5, OLFM4, PGF, MAGEA12, CCL20, PLEC, HBB, CD36, SPRR1B, SLC19A1, TNS3,
SUCLA2, ALAS2, SLC75A1, CAMK2N1, ERBB4, PRKCI, HK2, COMMD3, KLK8, HGH1, KRT14, CXCL2, CANX, CRYAB, PDE9A, CEBPA, SLC6A14, IGFBP4, NDRG1, SLC6A8, SIK1, RBM34, SPON2, PARD3, ALDH5A1,
WDR3, SCRIB, MARCKSL1, HIC2, SPRR1A, ISOC1, GDF3, PFKFB3, FABP5, LASP1, IFRD2, FOXF2, CDK5RAP3, KRT6A, CRCT1, SLC7A1, KLK7, EPB41L2, TSPAN7, MARCKS, S100A7, KLK11, HBD, HLTF, SOBP,
ZNF395, EBNA1BP2, MGLL, CXCL3, SERPINB4, MAGEA6, HOXD1, BOP1, HMG20B, TMEM135, MAGEA4, PEG10, ZNF217, PCGF3, KLK5, TATDN2, TRAF4, DFFA, ITIH5, PGGHG, GDPD3, UBE2G2, DSG3, SERINC5, THEM6,
ITGA3, VWF, ICAM1, EGR2, AKR1C3, DHRS11, DFFB, PI3, TM4SF1, SLC39A4, COL18A1, ACAA2, ANGPTL2, RXRA, STAM, RRP12, ETFB, SETD5, NOTCH3, APOA2, MTTP, SRM, DGAT1, TFF1, MMP3,
DHRS2, QPRT, CRISPLD2, FGFR3, KRT16, PHLDA3, AKR7A3, OXTR, LY6D, AKR1B10, MED1, CBS, CP, LAPTM4B, LBH, SLC2A5, ZBED2, CFDP1, VPS28, MAL, PRDX4, APOB, MMP10, CADM1, SERPINB2,
PGBD5, UPP1, CAV1, TIMM9, ID3, PLAC8, UBQLN2, NFKBIB, SERPINB3, RBM38, CACNG4, ZBTB35, MDK, COL7A1, SOX13, PNOC, CSRP2, CORO1A, TMEM106B, MAFB, HMBS, APOA4, TRIM29, TYRO3, EXOSC4,
SPRY2, LYPLA1, TTC3, ID4, LEPROT, BMP2, PIP4K2B, FABP7, TUBB2A, ABCG2, HSPA1A, CALML3, MAGEA3, CXCL5, TFAP2C, DUOX2, SCD, CES2, KLK10, CASP10, LYPD1, IVNS1ABP, RRAD, CDKN1A, CELSR2,
SUPV3L1, CRABP2, PROS1, KRT17, BCAM, SLC39A14, AGRN, CHST15, CDA, SLC35F2, NES, HMGB2, LAMB3, EMC2, PKP1, KCNJ16, PTGS2, RNASET2, CRISP3, IVL, DPP4, ZMYM2, METRN

Down-regulated or lower (246):
SLC12A2, CCL2, ERMP1, SERPINF1, MAP7, ISG20, SMAGP, TSPYL1, PPP1CC, STK38L, TGFBI, RGS4, AZGP1, PLOD2, DHX29, MALT1, PPP2R5E, AUTS2, ITPR1, TGFBR3, BSPRY, CERS6, ARPP19, TMC5, SSX2IP,
FOXD1, PLAAT3, REPS2, COL1A1, MFAP2, PRKAR2B, PSIP1, ENTPD4, MGP, PTPRO, TRAF5, MYLIP, PLAGL1, CANT1, PRKACB, ELOVL5, NR3C1, PTGER3, PCP4, MFAP5, ALDH2, VPS51, CASK, RUBCNL, COL2A1,
S100P, PAK1, FAR2, PHACTR2, ESR1, IDO1, STK39, CLEC11A, WASHC4, CFB, CST3, MS4A6A, TNIP1, TMEM123, COCH, CES1, COX7A1, EGFL6, MXRA7, CDC42, NAT1, ACSL5, THAP12, WFDC2, IGFBP2,
GNA14, USP6NL, MYO5C, ENOX1, DNAJA3, RGS1, LRIG1, SCNN1A, TES, CTSH, LTBP3, ANO3, PDIA3, ADAMDEC1, HS2ST1, SORBS2, MEOX2, PER2, PLXNC1, CLIC4, SYT1, BMP6, REEP1, IL6ST, PPM1H,
PTGIS, PLK2, MED13L, PLPP2, CRYM, YPEL5, TNFSF4, SOD2, CEACAM5, LTF, CADPS2, GNLY, TIMP2, GOLGA8A, NME5, HLA-DPB1, TOX3, PIEZO2, COL9A3, PTGFR, OSER1, AMACR, GULP1, PROM1, SERPINI1,
SERPINE2, DAB2, TJP1, AXL, FBN2, TDO2, MRPS16, ENPP4, LPAR1, PLN, TARP, SNAP25, THAP10, BCL11A, POLR2I, RAB5IF, ICA1, STIMATE, TOMM34, ECHDC2, SPINT2, RNF125, TXNDC9, PROCR, LYZ,
PSMD2, PRUNE2, F13A1, TPM2, SFRP4, MOXD1, PLCB4, JMJD6, KRT23, TSPAN5, DACH1, CSTA, GLIPR1, LDOC1, LUM, SIAH2, SLIT2, CREBL2, SEL1L3, HOXB2, LDHA, MAOA, ST6GALNAC5, PLS3, KLHDC2,
LRBA, ALDH1A1, MED21, GHR, DOCK4, STX1A, IFITM3, MANSC1, PIGT, SLC20A1, MAGOH, WIF1, FUT8, SYNM, MFAP3L, THBS1, TSPOAP1, STEAP1, QPCT, HOXC6, ADAM28, SCAF8, CACNA2D2, NRGN, HS3ST1,
CNOT4, TNFRSF21, TMSB15A, OTULINL, NNMT, CD52, GNAS, AKAP12, ELK3, SH3BP4, LARP6, EMX2, HLA-DQA1, UCHL1, PSD3, UQCRQ, AREG, SLC39A8, RLF, RAB40B, HPGD, SLC44A4, PENK, TPD52L1, TWIST1,
IL13RA2, ATP8A1, NUPR1, PHF20, RAB13, PTPRD, ALDH1A3, LTBP1, IL7R, SCML1, CD200, EPCAM, GRB14, KCNJ2, HOXB5, MYO6, MMP9, BLNK, GUCY1A1, ADGRG2, DSE
